Set: Bcl6 Neutrophil Exacerbates Influenza GSE126622 1
Species: Mus musculus
Database: Enrichr library RNAseq Automatic GEO Signatures Mouse
Study: GSE126622
Set type: genes differentially expressed between conditions of a GEO RNA-seq study

Up-regulated or higher (250):
1600014C10Rik, Acod1, Actg1, Adgre5, Adrb2, Ahctf1, Ahnak, Ahr, Alas1, Aldoa, Anxa1, Anxa2, Anxa3, Aqp9, Arg1, Arid5a, Atf3, Atp6v0d2, Bcl6, Bhlhe40, Btg1, Btg2, Ca4, Capg, Casp3,
Cass4, Ccl2, Ccl24, Ccl3, Ccl4, Ccl6, Ccl7, Ccl8, Ccl9, Ccnl1, Ccr1, Ccrl2, Cd14, Cd164, Cd1d1, Cd209a, Cd274, Cd300lf, Cd33, Cd44, Cd69, Cd80, Cd81, Cd83, Cd86,
Cd9, Cebpb, Cebpg, Cfp, Chil3, Chn2, Cish, Clec4n, Clec7a, Cmpk2, Crip1, Csf1, Ctsc, Ctsd, Ctsk, Cxcl10, Cxcl2, Cxcl3, Cytip, Dab2, Dcaf1, Dgat1, Dgat2, Dnaja1, Dok2,
Dusp1, Dusp5, Egr2, Eno1, Entpd1, F2rl2, F3, F7, F830016B08Rik, Fam20c, Fcgr3, Fgl2, Fkbp1a, Fn1, Fth1, G0s2, Gabbr1, Gadd45b, Gapdh, Gas7, Gbp11, Gbp2, Gbp4, Gbp6, Gbp7,
Gbp8, Gbp9, Glipr2, Gpr183, Gpr55, Gstm1, Hbegf, Hdc, Herc6, Hk3, Hsp90ab1, Hsp90b1, Hspa1a, Hspa1b, Hspa5, Hspa8, Ier3, Ifi203, Ifi47, Ifit1, Ifit2, Ifitm1, Ifitm2, Iigp1, Il13ra1,
Il1a, Il1b, Il1r2, Il1rap, Il1rl2, Il1rn, Il6, Inhba, Irf7, Itgb7, Jak1, Junb, Klf6, Krt19, Lamp1, Ldha, Lgals9, Lilrb4b, Litaf, Lmna, Lpl, Ltb, Ly6i, Lyz1, Marco,
Matk, Mcl1, Mgl2, Mmp12, Mmp13, Mrc1, mt-Atp6, mt-Co2, mt-Co3, mt-Cytb, mt-Nd4, Mxd1, Myadm, Nabp1, Ncf1, Ncoa4, Ndel1, Nfkbia, Nfkbid, Nlrp3, Nr4a1, Oasl1, Osm, P2ry13, Pdcd1lg2,
Pde4b, Pdia4, Pdia6, Pf4, Pfkp, Pgk1, Pim3, Plac8, Plaur, Pld3, Plet1, Plk2, Plk3, Pmaip1, Ppp1r15a, Ppp1r3b, Prdx6, Ptgs1, Ptgs2, Rab7, Rffl, Rgcc, Rnasel, Zfp36, Rsad2,
S100a10, S100a11, Samhd1, Sdcbp, Selenop, Sell, Serpina3f, Sgk1, Spp1, Sidt2, Siglecf, Slc16a3, Slc2a1, Slc7a11, Slfn4, Socs1, Socs2, Srgn, St3gal4, St3gal6, Stat1, Tagln2, Taldo1, Tbxas1, Tcn2,
Tes, Tfec, Thbs1, Timp1, Tiparp, Tmcc3, Tmem154, Tmsb4x, Tnf, Tnfaip2, Tnfaip3, Tpm4, Trem1, Trf, Trim30a, Trim30c, Tspan32, Tuba1a, Ubb, Ube2a, Usp18, Vegfa, Vps37b, Xbp1, Zfp622

Down-regulated or lower (250):
Arrb2, Clic1, Klhl6, Ms4a6c, Hck, S100a8, Adam9, C3ar1, Clcn7, Ch25h, Ecm1, Coro1a, Gpr137b, Slc43a2, Acp2, Itga9, Prmt2ip, Elk3, Kcnn4, Mtus1, Pirb, Cyth4, Plin2, Ppfia4, Sema4d,
GM21860, Psmc1, H2-Q6, Slc44a1, Cyp4f18, H6pd, Gdf3, Sirpb1a, Ms4a4c, BC100530, Lgals3bp, Gm28661, Mybbp1a, Lrrc25, Ccr5, Ap1b1, Abcc3, Ifi206, Plod1, Ctse, Tlr13, Raf1, Asb7, Entpd3, Furin,
Grn, Limd2, Lgmn, Atp13a2, Cx3cr1, H2-K1, S1pr2, Gk, Gpr31b, Klrk1, Abhd12, Apobec1, Retnlg, Sirpb1c, Ucp2, Cttnbp2nl, Plxnb2, Irf2bpl, Itgax, Bahd1, Gda, Rex2, Spon1, Lrp10, Cyfip2,
Itga5, Crispld2, Ccr2, Chd9, Cd300ld, Dram2, Pla2g7, Ckb, Cstdc4, Fcer1g, Tmem86a, Coro2a, Ceacam10, Rps6ka1, Dynlt1a, C5ar1, St3gal5, Pou2f2, Fgd2, Faap24, Stfa2l1, Cdt1, Cpne2, Ptk2b, Actr3,
Nsd2, Basp1, Xpo6, Fbxl5, Irf5, Rmi1, Sesn2, Mmp8, Adgre1, Limd1, Ppt1, Zfp281, Hmgb2, Clec12a, Angptl4, Itgb5, Zmiz2, Stx11, Ctsb, Zfp810, Saa3, Gpnmb, Rhov, Atf6, H2-T22,
Smad3, Sdc3, Ms4a6b, Ltf, Rab3il1, Gm21748, Rab15, Sipa1l1, Ms4a14, Fgr, Chi3l1, Vav1, C1qb, Tgfbi, Clec4a1, I830077J02Rik, Daglb, Sirpd, Lpxn, Lyz2, Dhx58, Card11, Rab7b, H2-Ab1, Nmt1,
Cd72, Hp, Htra4, Galnt6, Cd276, Upf1, Hivep2, Slc31a2, Parvg, Mgrn1, Aif1, Cd74, Nrde2, Cd300c2, Msr1, Ly6g, Rnf144a, Pacsin2, Marchf1, Clec4a3, Cirbp, Armc5, Fcrl5, Ddi2, Fhip1b,
Fcgr4, Prex1, Ms4a7, Tpcn2, Hgsnat, C1qa, Slc28a2, Brd2, 5031439G07Rik, Cxcr1, Efhd2, Asprv1, Carhsp1, Apoe, Gna12, Lrrc4, Rflnb, Lcn2, Pparg, Tab1, Chmp1a, Pik3ap1, Ngp, Pltp, Sack1f,
Dpep2, Slc37a2, Apoc2, Tmem119, Xdh, Kcnk13, Ctsh, Cep85, Def8, Extl3, Ptpn22, Nr1h3, Psen2, Rnf149, Sephs2, Slamf7, Myo1e, Slamf9, Ocstamp, Dgkz, Cd38, Tmem176b, Rnase4, Tmem268, Pid1,
Cxcl16, Pld4, Itga6, Id2, Cd177, Slc38a12, Cd300e, Arfgap2, Klra2, Dynlt1-ps1, Lair1, H2-M3, Mmp14, Fermt3, Phf11d, Srgap2, Nrp1, BC028528, Rgs1, S100a9, Espl1, C1qc, P2ry6, Inpp5d, Plagl1
